LJP005 SKBR3 3H-foretinib-10
Homo sapiens, Enrichr library LINCS L1000 Chem Pert

Set type: genes differentially expressed after treatment with a drug or compound
Resource: https://clue.io/

Up-regulated or higher (35):
- ANXA1 (annexin A1)
- ARL4A (ARF like GTPase 4A)
- CBS (cystathionine beta-synthase)
- CD24 (CD24 molecule)
- CDKN1C (cyclin dependent kinase inhibitor 1C)
- CHAC1 (ChaC glutathione specific gamma-glutamylcyclotransferase 1)
- CLU (clusterin)
- DDIT4 (DNA damage inducible transcript 4)
- EDNRB (endothelin receptor type B)
- ELOVL4 (ELOVL fatty acid elongase 4)
- ERAP2 (endoplasmic reticulum aminopeptidase 2)
- FABP7 (fatty acid binding protein 7)
- FSD1 (fibronectin type III and SPRY domain containing 1)
- GALNT6 (polypeptide N-acetylgalactosaminyltransferase 6)
- HMGCS1 (3-hydroxy-3-methylglutaryl-CoA synthase 1)
- HMOX1 (heme oxygenase 1)
- INSIG1 (insulin induced gene 1)
- KLK11 (kallikrein related peptidase 11)
- MSMO1 (methylsterol monooxygenase 1)
- NEBL (nebulette)
- NEFH (neurofilament heavy chain)
- NFKBIA (NFKB inhibitor alpha)
- NR2F1 (nuclear receptor subfamily 2 group F member 1)
- PSAP (prosaposin)
- RAB11FIP1 (RAB11 family interacting protein 1)
- RGS13 (regulator of G protein signaling 13)
- RRAGD (Ras related GTP binding D)
- SCD (stearoyl-CoA desaturase)
- SCGB1D2 (secretoglobin family 1D member 2)
- SCNN1A (sodium channel epithelial 1 subunit alpha)
- SRD5A1 (steroid 5 alpha-reductase 1)
- TMEM47 (transmembrane protein 47)
- TOX (thymocyte selection associated high mobility group box)
- TSC22D3 (TSC22 domain family member 3)
- UCP2 (uncoupling protein 2)

Down-regulated or lower (33):
ACTN1 C6orf62 CADM1 CASP2 CCL2 CDC42 COL5A1 DKK1 DKK3 DLD EXOSC4 F13A1 FKBP11 FN1 IER3 IGFBP7 JADE2 LUM MAFF MFAP5 MMD MYC PDLIM1 PLA2G2A PMM2
RRS1 SNAI2 SORBS2 SPEN SULF1 THBS1 THBS2 TIPARP
